# PSKH1

Organism: Homo sapiens
Source: Harmonizome dataset CM4AI KOLF21J CRISPRi Gene Perturbation Atlas
Set type: gene perturbation
Association: gene-gene perturbation associations by differential expression of gene A following perturbation of gene B
Measurement: gene expression by RNA-seq

protein serine kinase H1.  (NCBI Entrez Gene Database, 5681)

Increased expression (333):
ZBTB22 PCDHGB2 PLAAT2 UBE2U NPIPB15 APOF ENTPD3 SLC52A1 SIM2 TUBB1 MEX3B AIFM3 ILDR2 ZMYND15 CRYBA1 LMNTD2 TMEM196 SPATC1 INSL6 TMED6 CCKBR PCDHA7 FER1L6 GJA5 PARP10
ZSCAN22 SPINT4 TSSK6 PGAM2 PLVAP PI16 TRIM15 NBEA KLHL34 CELA3B SLC26A4 MBNL3 CYP2A13 SLC26A7 ADGRE3 ZNF503 SCN2B VTN TSLIG1 SLC46A3 SLC46A2 USP21 OR52A5 ZNF662 HAS1
C3orf22 RPL3L TDRD7 STX19 LCN10 GLRA3 RPS6KA6 OXCT2 OXCT1 OR6A2 ADAT3 RFX6 MUC20 TRPV6 PTGFR ADGB EPPIN FOXA1 OR10A6 SQSTM1 DUSP19 TMEM100 GJB5 KCNJ4 MANSC4
RSPO3 GABRA2 TNFSF10 C19orf67 ANKRD34A HLA-DPA1 TBX20 SPMIP10 MINAR2 CCDC198 DNAI7 RIGI MYOCOS DIPK2A VSIR H1-1 OTOF ST6GALNAC2 CAPN9 BNC1 GOLGA6L10 RHCG CABCOCO1 TEKTIP1 CFAP141
SPMIP9 PNMA8C LOC122526780 LOC124902436 H2BC8 C20orf204 SHOC1 CPHXL CFAP107 H1-8 CHCT1 ATP5MGL H2BC3 VXN FMO2 SLC2A9 OR8D4 MAL GHSR ERVFRD-1 EDAR NRF1 TMIE PCDHB12 OAS3
NKX2-6 PCDHA8 IFI27L1 TMEM229B IL36G ICOSLG CBLN3 TMEM232 APOBEC3A SHROOM1 WNT16 KCND3 REP15 TUBA4B SHC4 C9 CCR9 CDSN FAM186A AWAT1 GGACT SCRT2 HHEX LVRN ROM1
ERMN FBXO39 PALMD TAAR6 ARR3 OR52N4 FNDC8 CALR3 MYF6 SLA2 CPE KRT17 PLA2G4D ABCA10 C5AR2 FZD1 PRPH2 AGAP2 FCRLB SMIM17 ZKSCAN7 LY6G6D GPR50 TBX1 SAMD7
PCDHGA3 C2CD4A GABRR1 PEBP4 TIGD3 MAMLD1 KLF1 GOLGA6D ABTB1 CLEC4D ANKFN1 CRHR1 KISS1 APC ERICH3 ERICH6 SPATA9 TEX11 PCDHA11 EDN3 DNAH10 PCDHA13 P2RX2 NIPAL4 NT5C1B
PRDM1 GRM7 DSPP GBX1 ACADL NLGN3 CASQ1 GPRC6A NEUROD2 ICAM5 ASCL5 TPH1 PODN FGF9 GCNT2 BTG4 SMPD3 SLC10A4 TP53INP2 NR4A3 TTC24 CCDC78 DKK1 PPP1R27 KCNA7
CHRDL2 THEM6 PRAP1 CD8A SULT1C3 LAMP5 AQP1 MT1A TCAP AKR7A3 PLCD4 CCNI2 C4BPA KLHL10 OXER1 GPR179 OPN1SW TGM4 TEX38 TMPRSS15 CCNO SERPINB8 ERVV-2 TSPAN19 DND1
FNDC5 TOR3A TMEM98 NUP93 WAPL CFAP46 SLC47A1 ZDHHC18 RBFOX3 DENND1B ITGB5 PTPN4 DPEP1 EEF1AKMT3 GABBR2 DECR2 NRBF2 TTC39C SPIRE2 GGA3 RAB37 CNKSR3 MRPL28 ALKBH3 ZFC3H1
PACS2 STIM2 DPAGT1 KLHL14 CDS1 CPNE7 GPSM3 KDR TRABD WDR74 DST TRIM26 SCRIB RAB11FIP2 AIRIM PIGG SEC24B ANLN AGPAT2 UBAC2 RDH14 GRIN2A ZNF519 POFUT3 ASTN2
LRRK1 DHX34 SFXN2 ACTR1B HDAC4 GTF2H5 WASHC2A ZSCAN20 GNPDA1 ARHGAP42 GFPT1 CHD9NB C1orf50 PES1 SWAP70 KAT8 ZBTB37 PPP2R5A ANKDD1A SLC43A1 ZNF721 TIAL1 OSBPL1A C10orf95 FGD4
MLXIP LRRC4B TRPC4 MTHFR PRPF38B EYA1 LARGE2 ASAP3

Decreased expression (208):
TBKBP1 BCL2L10 NCOR2 PARS2 C1QBP MANSC1 IGFBP3 NUDT13 TRIM11 HMGB3 CIMAP3 PM20D1 ZNF823 CYP2B6 RETREG1 KIRREL3 MDH1B POTEJ NPIPA2 LONRF2 BRI3BP SLITRK3 RPL39 ATF4 TMC7
WFDC10B LDHC SPDYE2B FLNC PRCP C10orf90 MED4 TCF7 ZNF765 RAVER2 CFAP53 BTBD19 ISG20L2 TATDN2 ABHD13 DUSP18 STAC3 HTR3E RRS1 PDE4C CPNE8-AS1 TEDC1 SMIM38 MATCAP2 GBA1
FOXI3 DTX1 NPPC SOX7 MALL UQCRC2 MYBL2 OR2A7 POMC ZBTB12 ZBTB11 POLR2J2 FAM43A COXFA4 TMEM272 UPK1A TSPAN10 DCTN2 CCDC184 RPS23 DRD4 MRPL48 TMEM132B PDCL2 EBF4
MMAA SNAPC1 SH2D4B NLRC3 KLK14 TNN ZNF540 CFP C4orf36 ANKRD39 INMT KCNN1 MAP10 GRK7 PFN2 RBMX2 C9orf85 PSAP MANEA PURA CADM3 CCDC60 TMEM53 EXOSC7 KCTD2
CCDC15 ATP7A SNX32 BCAN CARD14 RPL27A OCIAD2 NCAM2 EXOSC9 ACAT1 COL6A1 HEATR5A SEMA4G SLC25A13 KRT8 CAV1 AHCYL1 ODC1 ICMT UBN1 HEATR1 DIS3 RNF24 PEX2 GINS1
RNF126 TXN PCED1B GRIK3 COA5 DIPK1A ACTB POC5 LRFN3 PYDC1 SLC39A11 ZNF770 CDC25C LUC7L CTSV NCBP2 TOR4A TINCR RRP1 ATP5MC1 SUMF2 WBP11 PGBD2 SIPA1L3 NIBAN1
ST8SIA5 HCN4 HSPA4 OTULIN EPN2 FBXW2 USF3 PCMTD2 RPS3 ZNF32 RAB42 SH2D3C ZSWIM3 APAF1 SIPA1L2 CRY2 INTS1 POLR2G RAD18 GIGYF1 ATPAF1 ELOF1 ATP2A3 THAP10 PLCXD2
ZMYND12 SMIM47 S1PR2 ZNF575 IGSF23 MXRA5 GJD3 TSKS ZFP28 ATP5F1D ABHD10 CCDC186 ANGEL2 CCDC138 ATPSCKMT CNOT10 RHOBTB1 STK33 PLEKHA5 BICDL2 COX17 ELOB FILIP1L NKAIN3 MTFP1
NTRK3 PIAS2 B4GALT2 SCART1 PARVA AP1M2 TMEM170B RALBP1
